Organism: Homo sapiens
Source: Harmonizome dataset LINCS L1000 CMAP CRISPR Knockout Consensus Signatures
Set type: gene perturbation
Association: gene-gene associations by differential expression of gene A following perturbation of gene B
Measurement: gene expression by L1000 assay

Increased expression (250):
SPRED2, XPO7, BEX1, C7, SPARC, SRC, FGFR3, TFPI, FABP7, HMGCS1, ID4, SFRP1, LGALS13, FXYD6, A2M, RGS5, CXCL12, TIMM17B, SPARCL1, NR2F2, HOPX, MSMO1, FRZB, SLC4A4, CD93,
FCGBP, AQP3, GPC3, LDB2, PEG3, AKR1B10, PLAT, LAMP3, ANOS1, NUDT21, UGT2B28, GATM, LGALS3BP, LMO2, SELL, MARCKS, TMT1A, SUB1, NR2F1, ACTA2, ID1, CDH2, DPYD, POLE2, NPY1R,
FABP5, HEY1, NUDT9, HBB, ACAT2, CD200, LY86, TXNDC9, CPVL, PBK, C3, HNMT, NTS, MPZL2, RPA3, DIPK1A, EML4, TIMP3, ERLIN2, GGH, DLGAP5, OLFM1, BCHE, COL3A1, PLK1,
CASP1, CYB5A, IRF8, PLN, CP, CFI, RNF167, PTPRN2, SPAG16, ASF1A, EXOC5, CSTA, EDNRB, THBD, GSTA4, LST1, ARID4A, JPT1, HMMR, TMEM38B, SIVA1, TCF21, ADH5, TNS1, EPAS1,
ASCL1, AK4, PRKD3, PBX1, GBP1, LANCL1, NCAPD3, MDFIC, CETN2, TFDP1, PPP1R3C, SPRY1, GSTO1, RBMX, CBFB, NHERF1, ADH1B, ADGRL2, BCAT2, TSPAN7, MEIS2, CCL19, CPE, NDNF, CCNA2,
MSMB, TIMM8B, STOM, GPX2, KIF20A, CEP15, FGG, TMEM255A, LRP4, MYH11, ST6GAL1, COG7, EIF1AY, ADD3, ASAP1, TAF9B, ASH2L, B3GNT1, PCDH17, IMPA2, IFI44L, DNAJA3, PRMT1, GEMIN2, MOXD1,
RPRD1A, LYZ, SUMO3, SALL2, COPS4, LOC730101, MUC5AC, PIGP, SQLE, TMEM100, OAS1, OLFML3, LMAN1, FGL2, MLH1, BTK, RNASE6, PLPBP, ADH1C, SLC16A1, ESD, SCAMP1, BMPR1A, RAPGEF5, PCSK1N,
ETV5, TSPAN6, AQP1, SLAMF7, IFT52, NME4, PLSCR4, PDE4B, CRYZ, LAPTM4B, ALDH3A1, CEBPA, NDN, PADI2, PDHB, SOX11, THYN1, LAPTM5, DMD, HIKESHI, DZIP1, NOVA1, COPS7A, TMEM230, KLF5,
PHLDA1, LRRC17, ANKRD46, LPXN, CCL5, MOCS2, RPN2, FGF13, SPC25, ADGRG6, DNAJB4, DARS2, CSPG5, TNS3, ARL3, DCUN1D1, DAXX, PXMP2, RBM3, EMP2, RLIG1, ITM2C, TCEAL2, LSM2, CD300A,
LHFPL6, SPINK1, COQ2, CD53, ELK3, SCNN1B, PTTG1, PLLP, RAD54B, IFRD2, LPAR6, ELOVL2, GET1, GZMK, CTSK, DCK, ATP5PD, GPD1L, ITGAE, ADORA2B, CA2, COL1A2, EAPP, SPOCK2, GIMAP5

Decreased expression (248):
CHAC1, MAP7, TIMM22, SLC38A1, DSP, TPD52L1, TXLNA, PERP, HSPA1A, PLAAT3, ASNS, KRT19, YBX3, RRAGD, HMOX1, INHBA, SCGB2A2, DNAJB2, GREM1, JUNB, BMP4, ACSL1, MYO6, CD55, CXCL8,
CD9, ASS1, TUFT1, SCGB1D2, STC2, PRAME, HSPB1, SPOCK1, EPB41L4B, G0S2, NBPF10, TPSAB1, OSR2, AKAP9, RRAGC, AGAP1, SOX9, AMIGO2, SPATA20, MICAL2, COMP, PDLIM4, TOB1, VNN1, CRISP3,
ZNF91, PPP1R15A, HSPA6, SFN, FTH1, BTG1, MAPKBP1, AMDHD2, H2BC5, FAM50A, GULP1, SIK1, ARL4A, MAP1LC3B, FST, WSB1, CDKN1A, TACSTD2, ENAH, GALNT3, GADD45A, MLPH, AGO3, PARP12, PLK2,
PPFIA1, PGGHG, CDCP1, BIK, SH3BP4, TIPARP, CTSA, SLC35D1, CDK5RAP3, SLC2A6, H2BC12, KRT7, CD163, ZNF83, IGF2R, PAEP, DDIT3, RELB, NOTCH2NLA, PIEZO1, FADS3, MT1X, IRF7, LEF1, MYB,
CXCL5, RND3, LAMB3, SOD2, TMEM158, KLHL24, GNA11, INPP4B, NDRG1, GALNT7, NRCAM, GOLGA8A, AP5Z1, SSBP2, BBX, ZSWIM8, SLC25A4, VTCN1, MID1IP1, SQSTM1, TMPRSS4, AZGP1, PAX5, CEBPG, SCGB2A1,
CXCL13, ATF3, SLC5A6, H1-0, LAMC2, MVP, SMAD3, CCNG2, NEAT1, SAT1, KCTD5, CADM1, OGA, MYH9, IRS2, TPD52, PKP1, RABEP2, PKN1, MYLIP, CCN3, CUX1, CTBP2, CXCL1, VPS13C,
CLCN7, ARHGEF18, DDX3X, ZNF394, MBL2, NUPR1, AK1, ANKRD11, RNF6, UPP1, RRS1, SLC3A2, ABCG1, OGT, GPR88, MTCL1, ARPP19, GOLGB1, MOSPD1, TNIP1, PHYH, IL33R, ACTN1, NSUN5P1, SETX,
DDAH1, SLCO4A1, WLS, NNMT, NXN, IFRD1, KRT14, USP47, ICA1, IL24, JMJD1C, ANKRD36, TRIB1, TNFRSF12A, DOCK9, RHOD, VGLL4, GBA1LP, MYC, ADM, MAP7D1, SLC16A6, MED15, RAP1GAP2, ISG20,
MAGEB2, PXN, EFNB2, SPON2, EFNA1, TXNRD1, SMURF2, HIP1R, PXDC1, MARCHF6, AUTS2, WSB2, ABCC1, IL32, RPL10, USP3, GNL2, DNMBP, TNFSF9, TUT7, DUSP1, ZNF281, ZNF331, NAV3, KRT16,
KLF6, DUSP10, GARS1, CDA, KLK11, NR4A2, CCN2, PMEPA1, BCL2L1, BRD2, PCP4, REG1A, CTSL, MAD1L1, HIRA, PDZK1IP1, TYMP, H2AC8, ANKRD12, SGK1, PMP22, SH3TC1, CKAP4

Gene list: CD274
CD274 molecule.  (NCBI Entrez Gene Database, 29126)
Link: https://ncbi.nlm.nih.gov/gene/29126
